Organism: Homo sapiens
Source: BioGRID ORCS
Library: Bassik Human CRISPR Knockout Library (CRISPRn, knockout, Cas9)
Format: Pool, phenotype screen
Genes scored: 20514
Analysis: CasTLE
Study: Leto DE (2019), PMID 30581143

Hits (476):
UBE2G2, UBE3C, RNF139, AUP1, XRN1, SMG7, TNPO1, SMG5, PCYT1A, SMG6, UBE2D3, SMG1, TELO2, IPO13, KDSR, PSMD13, TTI2, DBR1, PSMD4, MAGOH, TTI1, PPP4C, UPF2, GAPDH, OGT,
DIS3, C6orf89, GNB1L, PSMC6, DHPS, RACK1, PSMD2, NARS1, SRPRB, PSMC5, DDX6, METTL16, DOHH, XRN2, NELFCD, MVD, BAG6, PSMC1, UBE2J2, UROD, ZNF217, IPO11, KIN, ADSL, PSMD12,
TPI1, BUB3, PSMG3, NGLY1, DCP2, UBTF, PHF5A, FARSA, VIRMA, TSEN54, DKC1, UPF1, RTCB, HSPA14, SRP9, AHCY, EIF5A, DDI2, ENY2, USP5, NELFB, ARMC7, UPF3B, TARDBP, PSMG4,
PSMA5, NRF1, SRPRA, PSMC2, LUC7L3, XRCC3, DNAJC2, CFAP20, PSMC4, NMNAT1, CSE1L, SSU72, EXOSC5, EIF2AK1, RFK, PPCS, CSNK2B, XRCC5, SNRNP70, PUF60, C9orf78, ISY1-RAB43, HEMK2, DHX36, PSMC3,
CPSF2, WARS1, SF1, EXOSC4, NELFA, SPCS3, METTL14, PGK1, NOP10, CDIPT, TXNL1, SETDB1, PAXIP1, NOP56, SMC3, MTREX, METTL3, EDC4, YJU2, SRP14, SOD1, PSMD14, LSM3, COASY, CMTR1,
ZFR, FECH, EXOSC8, PSMB2, PRMT1, GTPBP4, PSMD6, TKT, RPS12, REXO1L10P, INTS3, XRCC6, USP14, EIF5AL1, CSTF1, RPE, WDR55, RPP30, PSMD3, EXOSC2, TSLIG1, PRKDC, MAU2, MAD2L2, HNRNPC,
DCTN5, CDK9, DNM2, AHCYL1, WTAP, PTPA, XAB2, PTBP1, PSMA7, FNTB, EMC1, DEPDC5, WDR75, RARS1, GTF3C1, GET4, ENO1, NUDT21, AIRIM, TSR1, STRAP, SYMPK, GEMIN5, PSMA4, CTNNBL1,
CPSF3, NHLRC2, SRSF10, SNRPA, DDX56, CMIP, SHQ1, KLF16, NPIPA5, ZNHIT3, EXOSC6, DUT, TSEN34, SF3A2, ANKRD49, POT1, NELFE, WDR43, CLASRP, SMC1A, PSMB1, HNRNPA2B1, TYMS, HARS1, KPNA2,
DHFR, XRCC2, NUP62, EEF1A1, CDC5L, URB2, PPAN, SRSF7, RPP21, EXOSC7, CAD, RBBP4, LSM11, LSM10, MED25, CHAF1B, RPL30, UBE2D2, RP11-127H5.1, RUVBL2, NAMPT, ATF4, AC008132.1, RBM8A, MCM5,
SEPSECS, ATIC, RUNX1, TXNL4B, GIGYF2, NPRL2, REXO1L1P, PSMD11, NOB1, NIP7, WRAP53, RPS10, BRD8, RPS11, INTS10, NCBP1, IGLV3-10, NUCLEOLIN, HNRNPU, CHMP7, SPOUT1, NXT1, HUWE1, THG1L, DDX49,
SZT2, NUDC, ZMPSTE24, ASCC3, AC004824.2, RANGAP1, ECD, KPNB1, CACTIN, SRP68, DIMT1, PPP1R12A, THAP1, CCT2, IGLV8-61, EIF4ENIF1, RPL17, ADSS2, RAD51L3-RFFL, RAN, NPAT, LCMT1, SAMD4B, TAF7, INTS11,
RPL10A, VKORC1L1, DDB1, SLC5A3, PTEN, TOE1, PSMD7, POLR1E, FAM50A, INTS15, CCNQ, IGKV2D-29, ZNHIT2, CYCS, DIDO1, THOC5, PCIF1, BRD4, PNRC2, EMC2, UTP15, PPCDC, EXOSC3, CTPS1, POLR1A,
WDR77, PELP1, IDI1, ALG12, RMP24, SRP72, WDR18, RMI1, SS18L2, MRGBP, DCTN3, TNPO3, MED16, IGLC7, ILF3, BRIX1, MAK16, TP53RK, MYC, HDLBP, DCP1A, PAK1IP1, TXNL4A, SBDS, REV3L,
WDR70, RALGAPB, FARSB, PHB1, YARS1, MCMBP, ILF2, CBFA2T3, HNRNPH1, NPRL3, RPL7, TOMM20, OTUB1, NUP85, GAB2, TAF1A, ASF1A, PSMB6, HEATR1, DET1, TSEN2, ZCCHC14, ALDOA, TOPBP1, PSMA3,
PPIL4, AP2M1, BLCAP, RPL37, U2AF2, SLU7, MAPK1, HSD17B12, EIF2S3, CTD-2545M3.6, UBE2K, NBPF14, TONSL, SEC61G, SARS1, NUTF2, RPRD2, HSPD1, HECTD1, EIF3E, PRPF31, NPIPB6, ATXN7L3, GEMIN7, AL050302.1,
PARG, SMC5, PFDN5, MRE11, EMC3, PRAMEF5, TRMT112, GMPS, IGLV1-36, PRC1, GFI1B, ZC3H13, SEPHS2, OR4F17, DSCC1, NAA38, RPL32, TUBGCP4, PSMD1, TBL3, PDCD11, PISD, KHSRP, UTP23, TBCA,
RBM14-RBM4, NCBP2, MIS12, SPDYE2B, RAD9A, NOC2L, AL590867.1, EIF3D, GEMIN6, SEC61A1, AC011997.1, SFTA2, NAA20, CBFB, SDE2, RAD51D, RNF126, GUK1, EIF4E2, RPL34, CKS1B, CHKA, RPS20, RPL18, HNRNPD,
RAD51C, WDR83, SNRPF, HNRNPK, SIAH2, USP39, THRAP3, PWP2, SMNDC1, COP1, MCM6, RBM39, RABGGTB, HINFP, MCM3, GPKOW, TOMM40, NSMCE1, LA16C-431H6.6, LSM2, WAPL, IMPDH2, SNUPN, PGAM1, RPL38,
DHX35, AP001094.1, RPS18, PAXBP1, NSMCE3, CCNL2, SNAPC5, CDC123, UBA1, TRBV5-5, PRCC, PSMB3, PDCD2, IGLV3-9, GRWD1, EPC2, CPSF6, AC104534.3, EIF4A3, POP5, TFIP11, IGLV3-22, ZBTB35, TMA7, NKAP,
TMEM41B

Screen: ERAD-C genes in K-562
the authors used an  GFPu* tagged reporter to screen for genes whose loss caused an increase in GFP levels, indicating ERAD was disrupted
Cells: K-562 (Chronic Myeloid Leukemia Cell Line)
Setup: Timecourse, 20 Hours
Phenotype: protein/peptide accumulation
